# CPC006 VCAP 6H-uk 356618-10.0

Organism: Homo sapiens
Source: Enrichr library LINCS L1000 Chem Pert
Set type: genes differentially expressed after treatment with a drug or compound
Resource: https://clue.io/

Up-regulated or higher (56):
AASS, ADH5, AGER, AKAP13, ANK1, ATG9A, C19orf53, CASC3, CD4, CEP164, CEP76, CFAP68, CPD, CSF3R, CST8, CUL4B, CYP2R1, DCAF11, DFFB, DVL1, ENTREP3, EPS8L2, ERAL1, FBXO9, FLJ42627,
GHR, GP6, GRIK1, GRK6, GRN, H2BC8, HDC, HNRNPA3, HOXB8, ITCH, JPT2, JUN, KCNJ12, NKAPD1, NPRL2, PAX4, PHKA1, PKIG, PLCE1, PPP6C, PSMA7, PWP1, RAP1GAP, TANK, TBC1D9,
TCP11L1, TLCD3A, UBR5, WASHC3, XK, ZC3H7B

Down-regulated or lower (50):
- MTERF3 (mitochondrial transcription termination factor 3)
- BTN3A1 (butyrophilin subfamily 3 member A1)
- RPL18 (ribosomal protein L18)
- DSG2 (desmoglein 2)
- BCR (BCR activator of RhoGEF and GTPase)
- EGFR (epidermal growth factor receptor)
- CFAP45 (cilia and flagella associated protein 45)
- ALPK3 (alpha kinase 3)
- NAXD (NAD(P)HX dehydratase)
- CASP10 (caspase 10)
- CORO1A (coronin 1A)
- MVB12B (multivesicular body subunit 12B)
- BATF (basic leucine zipper ATF-like transcription factor)
- TMT1A (thiol methyltransferase 1A)
- CCZ1 (CCZ1 vacuolar protein trafficking and biogenesis associated)
- LYRM1 (LYR motif containing 1)
- CDK12 (cyclin dependent kinase 12)
- EP400 (E1A binding protein p400)
- FBXO11 (F-box protein 11)
- AJAP1 (adherens junctions associated protein 1)
- NEDD4L (NEDD4 like E3 ubiquitin protein ligase)
- ASB1 (ankyrin repeat and SOCS box containing 1)
- ARHGAP28 (Rho GTPase activating protein 28)
- CA12 (carbonic anhydrase 12)
- LAMB4 (laminin subunit beta 4)
- KLK13 (kallikrein related peptidase 13)
- OXCT1 (3-oxoacid CoA-transferase 1)
- NENF (neudesin neurotrophic factor)
- ARHGAP25 (Rho GTPase activating protein 25)
- STAT5B (signal transducer and activator of transcription 5B)
- MYL9 (myosin light chain 9)
- CLN5 (CLN5 lysosomal BMP synthase)
- NQO2 (N-ribosyldihydronicotinamide:quinone dehydrogenase 2)
- DLGAP4 (DLG associated protein 4)
- CBFA2T2 (CBFA2/RUNX1 partner transcriptional co-repressor 2)
- RFPL2 (ret finger protein like 2)
- CR2 (complement C3d receptor 2)
- PSME2 (proteasome activator subunit 2)
- TP53BP2 (tumor protein p53 binding protein 2)
- GNG5 (G protein subunit gamma 5)
- B3GALT1 (beta-1,3-galactosyltransferase 1)
- NOTCH1 (notch receptor 1)
- ABL1 (ABL proto-oncogene 1, non-receptor tyrosine kinase)
- CRISP1 (cysteine rich secretory protein 1)
- CCT8L2 (chaperonin containing TCP1 subunit 8 like 2)
- GOSR2 (golgi SNAP receptor complex member 2)
- SLC26A1 (solute carrier family 26 member 1)
- ACOX1 (acyl-CoA oxidase 1)
- AK2 (adenylate kinase 2)
- HBS1L (HBS1 like translational GTPase)
